Organism: Homo sapiens
Source: Enrichr library SysMyo Muscle Gene Sets
Set type: genes differentially expressed in disease samples or models against controls
Resource: http://sys-myo.rhcloud.com/

Down-regulated or lower (161):
POLDIP3, LAD1, MCM3AP, ATXN7, PUF60, CBX5, ANKRD28, USP31, MCFD2, UBE2Z, FLAD1, TMEM192, ZBTB43, ABCF1, HIPK2, EWSR1, MYO16, NOL9, UVSSA, MROH1, MED16, SZRD1, TNPO1, PGAM5, SELENOI,
NANS, SUMO3, RBPMS2, ABCF2, ANKRD54, GALK1, CASKIN2, MPRIP, DHX34, PPM1G, DYNC1H1, HNRNPAB, RANGAP1, SPTB, FLII, ABHD8, MAPKAP1, ZCCHC17, PARD3, ADNP2, FCN3, RACK1, SIRPAP1, PHF23, GTPBP6,
HM13, ITGA7, TRAPPC10, HUWE1, SYCP3, STK40, PITPNA, SPPL2A, SORT1, NCAM1, BCR, TUBA4B, MT-ND6, FUNDC2, POPDC2, CCM2, DHX16, NCLN, NACC2, MBD1, FBH1, RP11-288C18.1, TRIR, ELK1, MORC2-AS1,
VCP, DYRK1A, RANBP6, VASP, WNK1, ILF3, HK3, GDAP2, STRAP, DDA1, HIPK1, YBX3, RNF126, SLC39A14, TMEM11, ATP1A1, DUS1L, GTF2F1, SPTBN5, ADRM1, STIP1, PSMD13, SLC4A2, FADS3, TGM2,
CLPTM1L, BCL2L1, BOP1, DNAJC16, SLC52A2, SRFBP1, IMP4, WDR1, RABGGTA, TEAD1, NECTIN2, ALPL, YKT6, ATP1B1, GJC1, DERL1, MTDH, TOB2, SEC24C, SEC61A1, ZBTB42, DCAF5, JAGN1, DUSP7, ACTR1A,
TUBB4B, LIG3, AGO2, FARSA, ILRUN, HGS, NOTCH1, CCNQ, GSE1, TBC1D20, RAMP1, FLNC, SSH2, CAMSAP1, MAP3K6, RER1, DCTN5, MEIS1, INTS5, TTN, FOXK2, YY1AP1, C1QTNF1, ARHGAP23, AOPEP,
JMJD6, DEDD, CTNNA1, OGDH, POR, EHD1, TOX4P1, ASXL2, DNAJC3, IPO7, XPO5

Gene list: MGS444 Human left ventricle ischemic cardiomyopathy v healthy GSE1145
Study: GSE1145
